# GSE146982 3 V 1 METFORMIN HUMAN

Organism: Homo sapiens
Source: Enrichr library RummaGEO DrugPerturbations 2025
Set type: genes differentially expressed after treatment with a drug or compound
Resource: https://rummageo.com/

Up-regulated or higher (1196):
SLCO3A1, ARHGAP10, PGAP3, TSEN15, ATRAID, NDUFS8, PIGK, TP53I3, TGFBR3, HMBS, GNG10, LDAH, ITGB1BP1, FLNB, KITLG, SLC35A5, CAPNS1, UBE2S, STK24, PPIA, CCDC91, HHIPL2, PLAUR, STX17, CXXC5,
STRA6, NUSAP1, FBXO4, SERPINE1, DNPEP, CRYM, ACTN4, ANAPC1, RAB34, HADHB, H6PD, UBE2E1, OLA1, CLIP1, ARL2, DEDD2, FKTN, ANXA9, SLC44A1, SPCS1, TOX2, TALDO1, TRAF5, VSIG10, DHCR7,
RPS7, UGT1A6, PPP1R14A, GBE1, TPD52L1, SPATS2L, HPSE, POLR3GL, POLD2, LIPH, EVI5L, PDZK1IP1, YWHAB, H2AZ2, PPIP5K2, CREB3L2, PKIA, DSPP, KPNB1, RNF43, RBBP7, STK39, ERLIN2, TSPAN4, FKBP3,
CLNS1A, MYO5C, UBXN4, AHCYL1, TFDP1, MSN, RAB6A, PLOD3, LDLR, TOB1, CALM2, AGRN, DHCR24, PIGU, RAB28, LGALS3BP, RTN4, AP3S1, BCAP31, LAMTOR1, BCAP29, LGALS1, SDC1, GALNT10, AVPI1,
GFRA1, CSF1, GATM, PIGF, TRIQK, ATP5MC1, PDIA3, PRDX4, NTPCR, PPP3CA, STAG3, AGTRAP, IARS2, MATN3, EIF4G2, UBE2H, KRT15, XPR1, NQO1, HSD17B12, NRP1, ZFP36, AK5, TPM4, TBCK,
SLC50A1, LANCL1, FSTL3, UBE2E3, KLHDC7A, PIEZO1, MMD, BCAT2, HYAL2, CYFIP2, KIF15, SAMD9L, PVR, ATXN10, ATP5PO, FXYD2, ELP6, SERPINB1, FOXRED2, PRAF2, HDGFL3, DNAJA3, CD151, GNPTAB, ANO10,
TMBIM4, SLC43A1, UBB, HAVCR1, SCNN1A, VTI1B, CACNG6, GULP1, SEPTIN2, ACO1, INO80C, C1R, CARD8, TMEM92, HPGD, AK7, ABLIM1, ZWILCH, TSPAN14, SUCLA2, UBQLN1, CD320, FEZ2, STN1, PMEPA1,
TBX3, ANO6, IFT81, EXOC2, MMP24, COQ9, C11orf58, AP2S1, FASTK, HIGD2A, GUK1, GRK5, VCL, TMX4, LDHB, EIF4G3, ESYT1, PEF1, CCNDBP1, VWA1, RBL2, NALF1, CDA, RNF141, CDCA8,
SLX9, RBCK1, DMAC2, VRK2, PLOD1, IGSF11, HDDC2, TRAPPC12, ITM2C, ABCG2, PPP2R1A, FAM234A, KIF3C, ZNF280D, SLC66A3, HMGA2, EPDR1, PTTG1, PAPSS2, TBCA, PLS3, CACNA1H, CCDC88A, EYA2, CEBPZOS,
CHD4, ARGLU1, MRC2, GRID1, NUP62CL, GAPDH, RNF10, RAB3B, TMCO6, ALDH1A1, EGFR, ACACA, GPAT3, EDEM2, REEP6, FLOT2, SLC35A4, PSD4, CCT7, TFPI, MTIF2, PRDX1, CAPN2, SEPTIN10, GUCY1A2,
OGDH, C3, TKT, SPDEF, USB1, PM20D1, METTL26, CHST11, AXL, NTRK3, PPP4R3B, ICA1, MATN2, ROBO1, ARV1, PFN2, UBL4A, GPR137, AMZ2, GSTP1, TM9SF2, ADGRE5, TMEM97, TANC2, SLC9D1,
PHLDA3, FZD6, ARL2BP, SND1, SEC11C, BOLA3, PRPSAP2, PBX1, ETFA, YBX1, DOLPP1, DCBLD2, ABCC1, ADCK2, CKB, IPO9, PACSIN2, PRNP, DTX3L, ATRX, ITGB2, EMP3, EML2, KRT81, PTTG1IP,
CTSO, TBC1D2, HACD2, PON2, CAPZA1, IAH1, GSAP, APOBEC3C, AP2B1, EFHD1, PUDP, LIMCH1, IDH1, PKP3, SLC4A4, PIK3IP1, FTO, TMPRSS4, SMARCA2, COPZ1, CMIP, TXNDC12, HIP1, POLR1A, PTGR1,
SH3KBP1, TMED10, GCA, ATP9A, SLC35B1, DCTD, CZIB, PTPRA, DDOST, CCDC34, ARHGEF12, GALNT1, C1RL, UGGT2, NIPSNAP3A, RAD51AP1, TRAPPC3, RPN2, TMCO1, SUSD2, TRIM14, CREG1, APP, MYO1D, RND1,
RAB43, PTPN12, ARHGEF28, IFNGR2, DYNC2I2, PHLDA2, CFAP73, DNAJB4, MAN1B1, MRPL24, EXOC3L4, BRCA1, AGR2, ADD2, PIGV, HSD17B11, LRP11, FDPS, STAMBPL1, NHP2, CYP24A1, TNS2, RIOX2, PTGES, QTGAL,
RAB31, PCYOX1L, TGFBI, TSC22D3, NUP188, FN1, AASS, C6orf120, TMEM156, PLCE1, MGST1, MOGS, REEP5, LAPTM4A, MRPL51, GANAB, PLS1, NRCAM, HSD17B4, KIF4A, HS2ST1, FKBP1A, EML1, HMGB1, MPG,
LGALS3, CUL1, CAV1, SEM1, STRADB, PCYOX1, SNX19, SPAM1, RNF223, HDHD2, GLRB, CYB5B, MAGT1, NME2, C2orf68, TPI1, AKR1C1, COL18A1, ALG8, GABRB3, TRAM1, NFU1, PCID2, GRAMD1A, TSPAN31,
EIF2AK2, FBXO22, DKK1, HMGN2, UPF3A, KRT80, UEVLD, RAB15, TMC5, CYB561A3, IGFBP6, PLAAT3, RBX1, PAIP1, PMM1, GHITM, SCPEP1, KIAA0319L, GATA2, GPD1, KRTCAP2, JPT1, FUCA1, EPHX1, GCLC,
SSR4, KIAA0586, ACTR1B, PARK7, MUSK, TMCC1, MAPK9, UBAC2, MAP4, GRHPR, ATF6, TSPAN15, COL7A1, SDHC, ACTR2, HOMER2, CEP20, SLC35B2, PROS1, AKT3, SLCO4A1, PRCP, AKR1B1, ANO5, PHGDH,
SECISBP2, MUC5AC, TNS4, ANAPC15, TUBGCP3, PLXNB3, MELTF, ANTXR1, CACNA2D1, NDUFA2, RARRES1, DNAJC12, KLHL5, TMEM218, NPTN, CTDSP1, DYNC1I2, NUP133, DNPH1, CCT4, AFAP1, HADH, POLD1, NEK9, PCOLCE2,
DCBLD1, ATAD1, SERF2, SDCCAG8, PTK2, DRAM1, EMP1, GPC6, PNKD, LAMA5, PSAT1, ASRGL1, FURIN, CNPY4, NCOA6, RAB4B, ARNT2, UGT1A9, NRP2, MFGE8, USO1, CYP4F11, CCNB2, OCIAD1, TLE5,
ITGA2, MYOF, DCXR, KYNU, HADHA, DIAPH3, GFPT2, CLN5, GRAMD1B, QPCT, MAP4K4, LY6E, RAP1GDS1, CDK2AP1, PRKCI, PDE6D, MORC4, CHMP5, FBXL17, NDFIP2, TTL, SKAP2, PDGFD, PPP3CB, PPP2R5C,
LMAN2, RCN1, DUSP5, OLFM1, CKAP5, SAP18, RAB5IF, MRPL11, DENR, SRGN, WWOX, AKIP1, SMOX, B4GALT1, PRMT2, CCDC80, QSOX1, PSG4, UFC1, SLC16A2, STX16, SNRPG, EPHA2, ADI1, COPS6,
ARL6IP4, IL10RB, FADS2, CTNND2, COL4A2, IL13RA1, PITX1, GALNT18, OCRL, ACTR3, FAF1, ADD3, ANKAR, DCAF8, NINJ1, GNAS, CRLS1, HTATIP2, PLD5, BEX3, WDR7, PAPPA, ATP5PD, TIMCC, TDP2,
EVA1C, SORL1, PAX7, TAOK3, RHOC, LCN2, CSRP1, NT5E, PKN1, SERINC2, SEC11A, TNFRSF1A, UGGT1, ROMO1, NEK6, CYRIB, SLC30A9, GNPDA1, SOX8, ASCC3, VGLL3, EYA4, FZD2, CFLAR, ALDH2,
ERLEC1, HSPB8, BBS2, ABLIM3, COA1, APBB2, MMAB, AHCYL2, MNAT1, ALDH16A1, DOCK9, S100A10, STAU2, SPINT2, H2BC12, UCHL1, BMPR2, ABCA2, SNF8, CTSD, CBR4, DYNLT1, COL4A6, MYL12A, NBAS,
BANF1, PDXK, NUCB2, C2CD3, RCC1, EHHADH, PSMB7, METTL5, S100P, PRDX3, ABCB6, COPE, DNAJC6, ERMP1, TPGS2, UBE2F, PTPRM, TAPBP, MZT2B, CPNE4, IFFO1, MCU, PPP1R12A, RGS3, FIBCD1,
DLAT, MFSD6, CDK1, CSTPP1, ASPH, RALY, LTBP4, MTX2, BCAM, ANAPC16, TUG1, GLCE, CD99, TBC1D22A, PTGFRN, CNPY3, PPT1, GSTZ1, SYT9, RHOV, JOSD1, NDUFAB1, SERPINH1, ACAP2, FAM111A,
PCDHB16, TCAIM, PREX1, MICOS10, TRPM4, CYP2S1, DOP1B, FMN1, DPYSL3, TUBGCP2, CYBA, CDIPT, ATP6AP1, ARHGEF16, ETFB, HDAC3, PDHA1, NLN, JAK1, LAMP1, SELL, RAB32, RAI14, YWHAQ, EHF,
ATP11A, SENP6, WDR41, PHF20L1, GPC1, MST1R, NPY4R2, GBP2, SREBF1, TOR4A, SYNPO, DTYMK, ASF1B, FTL, ECHDC1, CIP2A, SH3D19, FAT3, CXXC1, NCAPG, ANAPC11, RHOBTB3, B4GAT1, PLAU, ST20-MTHFS,
MYO1B, MIF4GD, PPA1, TSPAN13, MEGF8, TACR1, DDX60, CDH6, TJP1, EHBP1, PACS1, MFF, ST6GAL2, AAMDC, TMEM106C, GPD2, UGP2, HSPA8, ZBED5, LXN, HDAC5, ABCC3, TAC4, SERTAD1, CPLX2,
RTN4RL2, P3H2, ITGA10, DLGAP5, TSPAN3, SCCPDH, C19orf33, WASL, PLCB1, NAPSA, BCAS3, SLC1A4, HNRNPK, EXOC6B, OTUB1, NETO2, BAIAP2L1, SYNE1, SLC12A2, NEURL1B, ACSL3, HMMR, PRSS23, HNRNPA2B1, LAMB3,
LIN7A, TRHDE, SLC11A2, HDDC3, NDFIP1, DESI2, S100A3, SUPT16H, ATP7A, SP100, MYCBP2, RB1, NRG1, NDRG3, HKDC1, LMO7, PCBP2, PRDM5, ST8SIA4, H3-3B, ANXA4, NUP210, STMN3, HSPB1, ITFG1,
SLC37A1, MB, LACTB2, GPX2, SORT1, TIMM17B, MESD, PEX19, SPTSSA, CHCHD3, TM4SF4, SNAP25, HAGH, SLC25A43, PSMB6, WIPF1, APMAP, IFT80, PEPD, PRXL2A, S100A4, ANXA8L1, BNIP3, SRP9, ARHGAP18,
PSMB9, THOC7, SRI, FA2H, MELK, PPP1R15A, RNF103-CHMP3, SLC37A4, APBB3, SCD5, GLYAT, MCTS1, TMEM38B, SPATS2, CLCN3, MEGF6, LMBR1, C1S, ZNHIT1, LGALS8, STMP1, LMO4, GGH, CYP4F12, HFE,
BIRC5, SNX17, IKBIP, TMTC4, TAB2, IQGAP2, MED11, PHKB, CRYZ, PRR11, DNAJC10, SLC16A3, AURKA, ATG4C, SLIT3, PDAP1, BMAL2, MMP7, FBN1, SMC1A, SNRPD2, GPAA1, YIPF4, DRC8, TAX1BP3,
WNT6, GLIPR2, BRD7, GOT2, MACROH2A2, NXN, EXT2, HIBCH, CENPX, NDUFB4, NNMT, CACYBP, SLC26A2, CCDC90B, EPB41L1, PARP14, ISG15, ADGRG6, TMSB4X, ERC2, DSCAM, HSD3B7, TGM2, CTSF, SPRYD3,
MORF4L1, AIDA, COTL1, HSBP1, RAB10, FSTL1, RHBDD1, CADM1, COL4A1, IMPACT, ARPC2, SLAIN1, CAPRIN1, PTP4A2, PIR, MYO1E, ALPK2, NDUFA6, MRPL30, ITGB4, PI4KA, OPN3, PLOD2, SEMA4F, PLAAT4,
PNPO, TRIM9, IPO5, PEX2, LAPTM4B, B3GAT3, ANXA2, ITPK1, SMARCAL1, KCNK1, ALDH3A2, TBC1D9B, PTMS, METAP2, GOLM2, SLC27A2, PNPLA6, GTSE1, PDLIM5, HSPG2, RSPH3, SYNPO2, AOPEP, RPS6KA3, CTNS,
ALDH1A3, TP53I11, NAMPT, SELENBP1, PCK2, MRPL23, WDR70, SMIM14, ANXA3, HEXIM1, MALL, LAMTOR4, TMEM14C, IQSEC2, KAT2B, MSRB3, ACBD4, MYL6, PPME1, OBSL1, ACLY, MYL6B, KIF2C, SERINC3, SLC38A1,
ENO1, SLC2A1, HEMK2, IFI16, BBS9, KIAA1143, GGPS1, OAS3, SETD3, AKR1C3, RSPO3, PDE7B, SLC35H1, SLC38A10, RALGAPA2, SAPCD2, COL6A2, HNRNPUL1, CAVIN2, DOCK10, SHC1, DMTN, SULT1A1, BTF3L4, TECR,
EDN1, FBXL7, DLX4, FOS, UNC13D, CADPS2, SMYD3, SLC1A5, IDH3B, GLP2R, RANBP6, HTRA1, WARS1, POLDIP2, ATG5, ARAF, HNRNPA3, TOP2A, MBD4, HSD17B10, CCND1, METTL23, RNGTT, ITGAM, SEL1L3,
B3GNT9, GNPAT, CCDC57, PTPN13, ITGA6, ULBP1, ALDH5A1, AGK, RBFOX3, ATP5MC3, ITSN1, ANKRD44, CA12, TCF12, SEMA3A, PDSS2, SELENOF, GCLM, COX6B1, ITGAV, TNFSF9, ANG, TUBGCP5, PDLIM1, HSPA1A,
MPV17, DNAJB14, CHST7, ATP2A3, TBCB, FTH1, FSTL4, ABCC4, GOLM1, GALNT15, PARVA, MLKL, UROS, SNAI2, SCARB1, MPZ, SLC9A1, CALM3, TNS3, SLTM, GLG1, SLF2, HEXD, ELOVL2, COL16A1,
COMT, VPS72, SYTL2, GMPS, ERAP1, BUB1, SCGB1D1, RABL3, TSPAN6, SNX9, CHMP4B, CTSZ, NUCB1, EMB, ALDH3B1, MEST, MRPS11, ARPC1B, ABI2, TKFC, NSMCE1, UBC, RCC1L, P4HB, LMAN2L,
TMEM106B, POLR2I, MEIOC, ZFAND6, PIGN, GPR162, SLC39A4, SCAF1, ERP44, SELENOT, PMVK, ZNF248, UXS1, SLC35F3, PHKA1, RSRC1, PTPRK, TPM1, IFITM2, FOSB, COL5A2, MICU1, CAPZA2, NDUFB11, OSBPL9,
COMMD10, ATP5MG, SEC62, RANBP1, ABCC2, RPRD1A, PTPRU, EFEMP1, TNPO1, SUMO2, UBA2, MAP3K20, H1-10, SOD1, EMC10, NIPSNAP2, LAMC1, YME1L1, PTPN6, MGST2, PICALM, CASP9, TXNDC15, LTBP3, DUT,
ANKRD18B, HTR1D, TNIP1, SEMA3B, HSPA1B, CLDN2, AMBP, NOTCH3, XPC, TP63, PTK2B, CNRIP1, SKIC3, COBLL1, PLSCR1, ALCAM, ZCRB1, MBOAT2, PGK1, MAPKAP1, TM4SF18

Down-regulated or lower (1135):
AARS1, ABCB1, ABCD4, ABHD17A, ABHD17B, ABHD17C, ABI1, ABL2, ABT1, ABTB2, ACBD3, ACIN1, ACVR1, ACVR1B, ACVR2B, ADAMTS15, ADAR, ADGRL2, ADNP2, ADO, AFF4, AFG2B, AFTPH, AGAP3, AGO2,
AHDC1, AHNAK2, AHR, AIFM2, AIMP2, AKAP12, AKAP8, AKAP8L, AKIRIN1, AKT2, ALG2, ALKBH5, AMMECR1L, AMOTL1, ANKHD1, ANKRD13D, ANKRD30A, ANKRD33B, ANKRD50, ANKRD52, ANKRD9, ANKS3, ANKZF1, AOC3, AP1AR,
AP1G1, APBB1IP, APOL2, ARAP1, ARFGAP1, ARHGAP19, ARHGAP21, ARHGAP29, ARHGAP35, ARHGAP5, ARHGEF2, ARID1A, ARID3A, ARID4B, ARK2N, ARL4C, ARPC5L, ARRDC2, ASAH1, ASB1, ASB6, ASB7, ASPNAT, ASPSCR1, ATG101,
ATG2A, ATG4D, ATL2, ATL3, ATP13A3, ATP6V1B2, ATP8B2, ATXN1L, ATXN7L3, AXIN1, AXIN2, BAG4, BAHD1, BAZ2A, BCAR1, BCL2L11, BCL7A, BCL9, BCL9L, BCLAF1, BCOR, BICD2, BLOC1S3, BMF, BMP6,
BNIP2, BPNT2, BRD1, BRD2, BRIP1, BRSK1, BTBD18, BTBD3, BTG1, BYSL, C10orf95, C14orf119, C1D, C1orf174, C1orf198, C1orf52, CACNA2D3, CACNB3, CACNG8, CACTIN, CAMK2N1, CAMSAP1, CAMSAP3, CAPN10, CAPN15,
CARD10, CARMIL2, CARS1, CASC3, CASP3, CBARP, CBFA2T2, CBFB, CBLL1, CBX6, CCAR1, CCAR2, CCDC117, CCDC174, CCDC85C, CCDC9, CCNG2, CCNJ, CCNO, CCNT1, CCNT2, CCNY, CCSAP, CCT2, CD24,
CD2BP2, CD38, CD70, CDC37L1, CDC42BPB, CDCA4, CDCP1, CDHR5, CDK10, CDK20, CDK5R1, CDK9, CDKN1B, CDKN2AIP, CDON, CDR2, CDYL, CELF1, CEP170B, CEP43, CEP89, CEP97, CFAP45, CFAP97, CHD1,
CHD7, CHERP, CHMP1A, CHSY1, CHTOP, CIRBP, CITED2, CLASRP, CLINT1, CLIP2, CLN8, CMTR2, CNKSR3, CNOT12, CNOT3, CNOT6, CNTN1, CNTNAP1, COIL, COL12A1, COLEC12, COMMD5, COPB1, CPEB2, CPEB4,
CRBN, CREBBP, CREBZF, CRISPLD2, CRK, CRKL, CRLF3, CSGALNACT1, CSNK2A2, CSTF1, CTDSP2, CTDSPL2, CTIF, CTTN, CTU1, CUL2, CUL3, CWC22, CWC25, CXXC1, CYP3A5, DAND5, DAPK3, DCAF1, DCAF12,
DCAF13, DCP2, DDIT3, DDX3Y, DDX42, DDX46, DENND3, DENND4C, DERL2, DESI2, DHX15, DHX34, DHX35, DICER1, DIDO1, DIP2B, DIP2C, DKC1, DMBT1, DNAJC25, DNAJC5, DOT1L, DPF2, DPH7, DRD4,
DSE, DSTYK, DTX2, DTX3, DUSP11, DUSP6, DUSP7, DYNC1LI2, DYRK1A, DYRK2, DYRK3, E2F3, E2F6, E4F1, EARS2, EDEM1, EDIL3, EEIG1, EFNA3, EFNB1, EIF1AD, EIF2B1, EIF3A, EIF3B, EIF4G1,
EIF5, ELAVL3, ELF2, ELK4, ELMO2, ELOA, EMG1, ENTPD7, ENTR1, EOLA2, EP300, EPAS1, EPC1, EREG, ESCO1, ETF1, ETV3, ETV5, EXOC3, EXOC8, EXOSC6, EXTL3, EZH1, FAM133B, FAM13B,
FAM168B, FAM193A, FAM53C, FAM76B, FAT1, FBH1, FBRS, FBRSL1, FBXL6, FBXO11, FBXO31, FBXO44, FBXO45, FBXO46, FBXW2, FEM1B, FEM1C, FGFR1, FHIP1B, FHIP2A, FLCN, FNBP4, FOSL2, FOXC1, FOXC2,
FOXJ3, FOXK1, FOXO3, FOXP4, FRMD6, FRS2, FSD1L, FTSJ3, FUS, FXR2, FYTTD1, FZD7, FZR1, G3BP1, GAB2, GABRE, GAD1, GAN, GAPVD1, GAR1, GARRE1, GATAD2B, GBA2, GCC1, GCFC2,
GDI1, GFPT1, GGA2, GGA3, GGNBP2, GGT5, GIGYF1, GJD3, GLIS2, GMCL1, GNPDA1, GOLGA7, GOLT1B, GPAT4, GPBP1, GPN2, GPRC5A, GRPEL2, GRWD1, GSDMB, GSE1, GTF3C4, GTPBP2, GTPBP3, GTPBP4,
HCFC1, HEATR6, HERPUD1, HFM1, HIC2, HINFP, HIPK1, HIPK3, HMBOX1, HMCN1, HMGB3, HPS5, HRK, HSD17B4, HSDL1, HSPA13, HSPA14, HSPA4, IFFO2, IFRD1, IGFN1, IGHMBP2, INA, INIP, INTS10,
INTS11, IRAK2, IRF2BP1, IRF2BPL, IRS1, IRS2, IRX2, IRX3, IRX5, IST1, IVNS1ABP, JADE1, JAG1, JAG2, JARID2, JCAD, JMJD6, JMY, KANSL2, KAT6A, KBTBD2, KBTBD4, KBTBD6, KCNH8, KCTD6,
KCTD9, KDM2A, KDM2B, KDM3A, KDM5B, KDM5C, KDM6B, KHDC4, KIAA0232, KIAA1671, KIAA2012, KIF1C, KIF5B, KIFC3, KLF13, KLF16, KLF2, KLF4, KLHL18, KLHL21, KLHL24, KLHL26, KLHL28, KMT2A, KMT2B,
KMT2D, KPNA3, KTI12, LARP4B, LARP6, LATS1, LATS2, LEMD2, LEMD3, LENG8, LIMD1, LIN7C, LIN9, LLPH, LMBR1L, LMTK2, LNPEP, LOC102724428, LONRF1, LRATD2, LRFN1, LRIG2, LRRC58, LSM14B, LTN1,
LTV1, LUZP1, LZTS2, LZTS3, MAD2L1BP, MAFK, MAGED4, MAP2K3, MAP3K1, MAP3K12, MAP3K2, MAPK1IP1L, MAPK6, MARCHF6, MARCHF9, MARF1, MARK2, MARS2, MBD6, MCPH1, MEAK7, MED10, MED13, MED13L, MED19,
MED26, MED8, MEF2D, METTL14, MEX3B, MFAP1, MFHAS1, MFSD12, MGA, MICAL3, MIDEAS, MIER2, MIER3, MINDY2, MIURF, MKNK2, MLLT1, MLLT10, MMP17, MMP2, MOB1B, MORC3, MPHOSPH10, MPRIP, MRGBP,
MRM3, MRS2, MSANTD3-TMEFF1, MSANTD4, MSH6, MSL1, MSL2, MSX2, MTCL2, MTMR14, MTMR4, MTO1, MTPAP, MTRFR, MTRR, MTURN, MTX3, MUL1, MYNN, MYSM1, MYT1, NAA15, NAA16, NAA25, NAA30,
NAB1, NAB2, NACC1, NACC2, NANP, NAV2, NBPF1, NBPF10, NBPF14, NBPF3, NCBP2AS2, NCOR2, NCS1, NDEL1, NEFL, NEIL2, NEK7, NELFA, NFATC1, NFATC2IP, NFRKB, NFYA, NGDN, NIP7, NIPA1,
NISCH, NMT2, NOAZFP, NOB1, NOL8, NOL9, NOLC1, NOP16, NOP2, NOP56, NOP58, NOPCHAP1, NOTCH1, NOTCH2NLB, NPAT, NPIPA2, NPLOC4, NPR2, NR1D2, NR2F2, NRF1, NSUN2, NT5C2, NT5DC3, NUFIP2,
NUP62, NXF1, OGFRL1, OPTN, OR11A1, OSBP, OSBPL2, OTUD1, OTUD3, OTUD4, OTUD7B, OTULIN, OXSR1, PAFAH1B1, PAFAH1B2, PALD1, PALM2AKAP2, PARD6B, PATL1, PATZ1, PAWR, PAXBP1, PDCD11, PDE12, PDGFA,
PDP2, PDPK1, PDPR, PDRG1, PDZD8, PELP1, PER1, PFKFB3, PGM3, PGPEP1, PHAF1, PHAX, PHC3, PHF1, PHF13, PHF20, PHF21B, PHF23, PHLDA1, PHLPP2, PHRF1, PIAS1, PIAS4, PIK3R1, PISD,
PJA2, PKDCC, PLCXD1, PLD6, PLEC, PLEKHA3, PLEKHA8, PLEKHH3, PLEKHM1, PLEKHM2, PLK2, PLPP5, PLXNA3, PNMA1, PNO1, POFUT2, POGZ, POLG2, POLR1B, POLR1D, POLR2B, POLR2M, POLR3A, POLR3D, POLRMT,
POM121, POM121C, POMK, POU2F1, PPAN-P2RY11, PPARGC1A, PPARGC1B, PPIL4, PPP1CC, PPP1R12C, PPP1R15B, PPP1R18, PPP1R26, PPP1R37, PPP1R3B, PPP1R3G, PPP2R2A, PPP3CA, PPP4R2, PPP4R3A, PPP6R1, PPP6R2, PPP6R3, PPRC1, PPTC7,
PRAG1, PRDM4, PRKAG2, PRMT9, PRP4K, PRPF18, PRPF3, PRPF39, PRRC1, PRRC2B, PRTG, PSD3, PSMD12, PSMD6, PSMD7, PTBP3, PTPN14, PTPN23, PTPN3, PTPRJ, PUM1, PUM2, PUS1, QTRT2, RAB18,
RAB21, RAB35, RAB3IL1, RAB5A, RABGEF1, RABGGTB, RAD54L2, RAMAC, RANBP2, RASSF3, RASSF8, RBM15, RBM25, RBM27, RBM28, RBM38, RBM48, RBM5, RBPJ, RBSN, RC3H1, RCOR3, REL, RELT, REST,
REV1, RGMB, RGPD1, RGPD5, RHPN2, RICTOR, RILPL1, RIMKLB, RIMS3, RIN1, RIN3, RINT1, RIOX1, RLIM, RNASE12, RNASE7, RND3, RNF126, RNF141, RNF149, RNF168, RNF169, RNF182, RNF19A, RNF25,
RNF34, RNF38, RNF41, RNF44, RNMT, RO60, RPP30, RPS4Y1, RPS6KC1, RRAGA, RRAGC, RREB1, RRS1, RSBN1L, RTL10, RUBCN, RUNX3, RXRB, S100PBP, SACK1G, SAFB, SAFB2, SALL4, SAMD4B, SAMD5,
SAMD8, SAMTOR, SARS1, SART3, SBNO1, SCAF4, SCAF8, SDC2, SDE2, SDF2, SEC23IP, SEC61A2, SECISBP2L, SEMA3F, SESN1, SESN2, SETD1A, SETD5, SETDB1, SF1, SF3A1, SF3B4, SFPQ, SFT2D2, SGTA,
SH2B2, SH2B3, SH3RF1, SIN3A, SIRT7, SIX1, SLBP, SLC15A4, SLC17A7, SLC25A36, SLC30A1, SLC39A7, SLC4A2, SLU7, SMAD4, SMAD5, SMARCA4, SMC3, SMCR8, SMG7, SMG8, SMIM44, SNIP1, SNX18, SNX30,
SOCS4, SOCS6, SOD2, SON, SOWAHC, SOX12, SOX4, SP4, SPAG9, SPATA2, SPDYE17, SPIN4, SPNS1, SPOCK1, SPOPL, SPRING1, SPRY2, SPRY4, SPTBN1, SPTY2D1, SQSTM1, SRCAP, SRF, SRFBP1, SRP54,
SRRM1, SRRT, SRSF5, SRSF6, SS18L1, ST6GALNAC6, STIP1, STK35, STK4, STRIP1, STX19, STX2, STX3, SULT1C4, SUPT5H, SURF6, SUSD6, SYT12, SYTL3, SYVN1, TADA1, TADA2B, TAF1D, TAF3, TAF4,
TAF5L, TANK, TAOK2, TATDN2, TBCC, TBCEL, TBK1, TBL1XR1, TCF20, TCIM, TDG, TEAD3, TENT4A, TENT4B, TENT5A, TEPSIN, TET3, TFAM, TFAP2C, TFB2M, TFIP11, TFPI2, TGFBR1, TGFBR2, TGFBRAP1,
TGIF1, THAP12, THRAP3, THSD4, THUMPD1, THUMPD3, TIMM44, TLE1, TLE3, TM2D3, TMEM158, TMEM170A, TMEM178B, TMEM263, TNFRSF10B, TNFRSF21, TNRC18, TNRC6A, TNRC6B, TOB2, TOGARAM1, TOPORS, TOR1AIP2, TP53BP1, TP53BP2,
TP53INP1, TPPP, TPRG1L, TRABD, TRAF6, TRAPPC4, TRERF1, TRIM11, TRIM13, TRIM23, TRIM25, TRIM35, TRIO, TRIP10, TRMT61A, TRNT1, TRPC4AP, TRPM7, TSC1, TSC22D2, TSEN54, TSHZ3, TSPYL1, TSPYL5, TSR1,
TTI2, TULP4, TXLNA, TXLNG, U2AF1, U2AF2, UAP1L1, UBALD1, UBE2I, UBE2O, UBE2Q2, UBE2W, UBE2Z, UBN1, UBOX5, UBP1, UBTD2, UBXN7, UGCG, UGT1A1, UGT1A7, UHMK1, UHRF2, UMPS, UNC119B,
UNC13A, UPF2, URB2, USF1, USP15, USP25, USP27X, USP35, USP36, USP42, USP7, USP9X, USP9Y, USPL1, UTP14A, UTP15, UTP23, UTP25, UTP3, UTY, UVSSA, VAT1, VCP, VCPIP1, VCPKMT,
VDAC3, VEZF1, VHL, VIM, VIRMA, VN1R5, VPS18, VPS37B, VWA5B2, WAC, WAPL, WBP11, WBP1L, WDFY1, WDR27, WDR36, WDR37, WDR43, WDR48, WDR5, WDR6, WDR75, WDR82, WHAMM, WIPF2,
WRNIP1, WSB2, XIAP, YAP1, YBX2, YKT6, YOD1, YRDC, YTHDF1, YTHDF2, YY1, ZBED6, ZBTB11, ZBTB17, ZBTB24, ZBTB33, ZBTB34, ZBTB39, ZBTB40, ZBTB41, ZBTB43, ZBTB6, ZBTB7A, ZC3H13, ZC3H14,
ZC3HAV1, ZCCHC3, ZEB1, ZFAND5, ZFP36L1, ZFPM1, ZFTRAF1, ZIC2, ZKSCAN8, ZMAT3, ZNF12, ZNF121, ZNF134, ZNF142, ZNF160, ZNF207, ZNF212, ZNF217, ZNF236, ZNF24, ZNF263, ZNF267, ZNF280C, ZNF281, ZNF317,
ZNF329, ZNF343, ZNF394, ZNF451, ZNF503, ZNF516, ZNF526, ZNF550, ZNF557, ZNF562, ZNF567, ZNF574, ZNF585A, ZNF592, ZNF622, ZNF639, ZNF646, ZNF687, ZNF699, ZNF707, ZNF740, ZNF746, ZNF770, ZNF800, ZNF84,
ZNRF3, ZPR1, ZRANB1, ZSWIM1, ZSWIM6, ZSWIM8, ZSWIM9, ZXDB, ZXDC, ZYG11B

Study: GSE146982
